Gene set: AC-93-QD45_0.1uM
Species: Homo sapiens
Database: Harmonizome dataset NIBR DRUG-seq U2OS MoA Box Gene Expression Profiles
Description: Dose=0.1uM, targeting CGAS (Novartis)
Set type: drug perturbation
Association: gene-drug perturbation associations by differential expression of gene following drug perturbation
Measurement: gene expression by RNA-seq

Increased expression (29):
APRT, PSMB6, CRYAB, RPLP2, PKMYT1, LGALS1, LSM7, SSNA1, PHPT1, GABRB2, RPS10-NUDT3, NDUFA11, CSNK2B, A1BG, COX7C, RPS15, PDIA4, NAXE, FAU, BLVRB, ELOB, RPS15A, SSR4, NME1, COX8A,
DCXR, OLFML3, TIMM50, FTL

Decreased expression (2):
- ELAVL1 (ELAV like RNA binding protein 1)
- ACTG1 (actin gamma 1)
